Organism: Homo sapiens
Source: Harmonizome dataset CM4AI KOLF21J CRISPRi Gene Perturbation Atlas
Set type: gene perturbation
Association: gene-gene perturbation associations by differential expression of gene A following perturbation of gene B
Measurement: gene expression by RNA-seq

Increased expression (236):
RAET1E, SLC6A2, VTN, GPR55, OR51A7, UGT1A8, TM4SF5, OR2J3, ARHGAP36, PLCH2, DMRTC1B, SLC6A1, SLC6A7, RHOXF2B, ARHGDIB, MEP1A, OVGP1, FABP9, SLCO1B3, TSSK4, NDRG1, KRTAP10-10, FOXQ1, RNF17, XCL2,
ADH1B, S100A1, B3GNT6, FAM216B, LGALS4, MYO1A, ASGR2, C2orf78, CRYAA, TMEM132C, PMCH, LACTBL1, OCSTAMP, TTR, ASPA, SFXN3, MYOM3, SLC23A3, SLC9C1, BIRC3, NCKAP1L, PTGER2, C9orf152, TMEM217, SGCA,
THSD8, RD3, SRGN, FIMP1, FMOD, SMLR1, TBC1D3L, TMPRSS3, MYEOV, ARMCX5-GPRASP2, TBX10, RHCG, GPR33, GBP3, CIMAP1D, C1orf202, ZNF593OS, MAJIN, TERB2, CCN5, H3-5, TLE7, ELFN2, GBP1, C15orf62,
OR7D2, OLAH, C3orf80, ACKR5, TNFRSF17, NXPE1, MAGEB2, DMP1, GGT6, CAPN14, CD300LG, LIX1, CD79A, TLR6, CSAG1, MROH5, ASIC3, TMEM119, COX8C, ZAR1L, PLEK2, C6, GJD4, ARHGEF38, DNMT3L,
POTEA, TMEM132E, KCNK4, ARHGAP25, TCEA3, RGS13, C18orf63, SERPINB10, CXCR4, LRRIQ3, IL17REL, KRT17, FADS1, EPX, NUTM2D, PLGLB2, MC5R, NTSR2, DHRS7C, PRSS54, KCNC2, TBC1D10C, WFDC5, NPBWR1, PRSS33,
SLC6A20, SH2D1B, GPR149, KCNA2, OTP, CCNA1, ZNF831, RIIAD1, B4GALNT1, MORN5, APOC2, FAM209B, CDYL, CHI3L2, CYP26B1, SLC22A24, KLK11, HK3, ZC3H11D, DNAJC22, GH2, ASCL2, GPT, XCR1, ADAM20,
MEIG1, TAS2R46, CD34, MNX1, TCN1, BANF2, APOA5, PRSS22, IRX4, MS4A12, CRH, BPTF, STOML3, MYOZ2, SPNS3, OR56B1, TGM3, FGF6, SLC34A3, IL10RA, TPRX1, GSK3B, ABCB9, MTHFD2L, PDE9A,
P2RY8, CIMAP2, LCT, POLN, EPB41L4B, LDAF1, JAK3, ZNF425, APOBEC3F, RSPH9, HMGA2, CYP2C8, NOB1, BAG2, CER1, FOXK1, PARD6G, NLGN1, ARHGAP30, GPATCH2, RBSN, SLC5A3, MYORG, SHB, SPAG16,
ANKRA2, ANPEP, GCNT4, ADGB, ERAP2, PDE1C, FUBP3, TERF1, CYB5R3, WFDC10B, NIPAL2, ITK, GNL3, SLC16A13, CALD1, ADO, MEF2B, EDIL3, YWHAE, BRPF1, ACTL6B, CRYBG2, FNIP2, ARMC2, SQLE,
AR, ARHGEF18, IL20RB, MCM5, NFATC3, ADAMTSL4, BRD3, FKRP, ADNP2, CA13, STAMBPL1

Decreased expression (107):
AANAT, CEP41, PITX2, LKAAEAR1, COPB1, TRPM8, CSNK2A3, GNG8, SMIM22, AQP4, FAM186A, SHE, KYNU, GOLGA6L10, BDKRB2, FBXO22, HSPB6, KLHL34, MRFAP1L2, HES3, GABRA4, RGPD3, KAZALD1, NMI, FAM177B,
SIAH1, PTPN20, BTG4, SMPD3, FIBIN, MSMP, PLA2G5, TCAP, ADAM12, ZBTB48, TM9SF2, KIF24, SLC5A8, ADAMTSL2, CSTF2T, ZNF300, AKT1S1, LEF1, ATL1, PPA2, ST13, DUSP16, HSPA1A, SYCE2, PHACTR4,
COX19, CDC50B, CFL1, DPYSL2, SLC66A2, ENDOD1, IRF2BP2, CUL9, LAMTOR2, TMEM35A, MKRN2OS, ZMYM6, ZDHHC4, ZNF99, PABPC1L2A, MAP3K6, SHD, DKK2, HCRTR1, INMT, TUBB2B, MT1E, SLC46A1, RASA3, SMG5,
ARSG, PCDHA1, C2CD4C, USP21, TECTA, ZFP42, RHEBL1, ACTR1A, EML2, FAM114A2, GTPBP3, FAM20B, TTC14, FRG1, GBA2, FN3K, PPP1R15A, PADI1, IFT54, CCDC38, ZNF285, OXTR, FCER1G, RPS17, RPRML,
ZNF219, PDSS2, RHCE, AMN, CHL1, MTMR9, KIF14

Set: HHIPL1
HHIP like 1 (NCBI Entrez Gene Database, 84439)
